Set: CPC006 PC3 6H-akti-1/2-9.1
Species: Homo sapiens
Database: Enrichr library LINCS L1000 Chem Pert
Set type: genes differentially expressed after treatment with a drug or compound
Resource: https://clue.io/

Up-regulated or higher (55):
- IL6ST (interleukin 6 cytokine family signal transducer)
- BET1 (Bet1 golgi vesicular membrane trafficking protein)
- TCP11L1 (t-complex 11 like 1)
- CLEC4A (C-type lectin domain family 4 member A)
- KBTBD11 (kelch repeat and BTB domain containing 11)
- ASRGL1 (asparaginase and isoaspartyl peptidase 1)
- KRT84 (keratin 84)
- NPDC1 (neural proliferation, differentiation and control 1)
- SFRP1 (secreted frizzled related protein 1)
- SIGLEC8 (sialic acid binding Ig like lectin 8)
- CAPN10 (calpain 10)
- KRT10 (keratin 10)
- DSG2 (desmoglein 2)
- MEAK7 (MTOR associated protein MEAK7)
- CPD (carboxypeptidase D)
- IDUA (alpha-L-iduronidase)
- RUNX3 (RUNX family transcription factor 3)
- OPRM1 (opioid receptor mu 1)
- PTK2B (protein tyrosine kinase 2 beta)
- CAPN6 (calpain 6)
- TNFRSF9 (TNF receptor superfamily member 9)
- CAPZA2 (capping actin protein of muscle Z-line subunit alpha 2)
- ALDH18A1 (aldehyde dehydrogenase 18 family member A1)
- KCND3 (potassium voltage-gated channel subfamily D member 3)
- C5 (complement C5)
- CEP76 (centrosomal protein 76)
- SPICE1 (spindle and centriole associated protein 1)
- NFIB (nuclear factor I B)
- DYNLT3 (dynein light chain Tctex-type 3)
- FCAR (Fc alpha receptor)
- PLCE1 (phospholipase C epsilon 1)
- CDV3 (CDV3 homolog)
- AKAP13 (A-kinase anchoring protein 13)
- DUSP7 (dual specificity phosphatase 7)
- WASHC3 (WASH complex subunit 3)
- HAVCR1 (hepatitis A virus cellular receptor 1)
- CTNNAL1 (catenin alpha like 1)
- ARG1 (arginase 1)
- DNMT1 (DNA methyltransferase 1)
- CDH3 (cadherin 3)
- RBKS (ribokinase)
- DMPK (DM1 protein kinase)
- H3C3 (H3 clustered histone 3)
- NOTCH1 (notch receptor 1)
- SLC27A3 (solute carrier family 27 member 3)
- CRYZ (crystallin zeta)
- ALOX5AP (arachidonate 5-lipoxygenase activating protein)
- ITGB1BP1 (integrin subunit beta 1 binding protein 1)
- GCLC (glutamate-cysteine ligase catalytic subunit)
- CTSZ (cathepsin Z)
- CXCR5 (C-X-C motif chemokine receptor 5)
- NCAPD2 (non-SMC condensin I complex subunit D2)
- NPHP4 (nephrocystin 4)
- NAXD (NAD(P)HX dehydratase)
- DTNA (dystrobrevin alpha)

Down-regulated or lower (70):
- EML3 (EMAP like 3)
- EHD1 (EH domain containing 1)
- RPN1 (ribophorin I)
- MELK (maternal embryonic leucine zipper kinase)
- RARB (retinoic acid receptor beta)
- AURKA (aurora kinase A)
- SESN1 (sestrin 1)
- CD59 (CD59 molecule (CD59 blood group))
- PRKCI (protein kinase C iota)
- ATP8B4 (ATPase phospholipid transporting 8B4 (putative))
- DYNLL1 (dynein light chain LC8-type 1)
- F8 (coagulation factor VIII)
- CCDC33 (coiled-coil domain containing 33)
- DR1 (down-regulator of transcription 1)
- RXYLT1 (ribitol xylosyltransferase 1)
- RFX5 (regulatory factor X5)
- CRELD1 (CRELD disulfide isomerase 1)
- DDX6 (DEAD-box helicase 6)
- GCNT3 (glucosaminyl (N-acetyl) transferase 3, mucin type)
- URI1 (URI1 prefoldin like chaperone)
- DRAM1 (DNA damage regulated autophagy modulator 1)
- CALML4 (calmodulin like 4)
- KIF18B (kinesin family member 18B)
- LPGAT1 (lysophosphatidylglycerol acyltransferase 1)
- EIF1AX (eukaryotic translation initiation factor 1A X-linked)
- GPX1 (glutathione peroxidase 1)
- DHRS2 (dehydrogenase/reductase 2)
- GFRA2 (GDNF family receptor alpha 2)
- CCDC40 (coiled-coil domain 40 molecular ruler complex subunit)
- AADAC (arylacetamide deacetylase)
- ABHD5 (abhydrolase domain containing 5, lysophosphatidic acid acyltransferase)
- CLDN7 (claudin 7)
- ETV5 (ETS variant transcription factor 5)
- FGA (fibrinogen alpha chain)
- DNAL4 (dynein axonemal light chain 4)
- DAXX (death domain associated protein)
- AMBP (alpha-1-microglobulin/bikunin precursor)
- LINC01565 (long independently transcribed non-coding RNA 1565)
- TP53BP1 (tumor protein p53 binding protein 1)
- H3C11 (H3 clustered histone 11)
- ASMT (acetylserotonin O-methyltransferase)
- CNPY2 (canopy FGF signaling regulator 2)
- PHKB (phosphorylase kinase regulatory subunit beta)
- HLA-DMA (major histocompatibility complex, class II, DM alpha)
- CREBZF (CREB/ATF bZIP transcription factor)
- ENPP4 (ectonucleotide pyrophosphatase/phosphodiesterase 4)
- IFNA2 (interferon alpha 2)
- CAMK2A (calcium/calmodulin dependent protein kinase II alpha)
- CEBPE (CCAAT enhancer binding protein epsilon)
- COBLL1 (cordon-bleu WH2 repeat protein like 1)
- GHRHR (growth hormone releasing hormone receptor)
- AQP1 (aquaporin 1 (Colton blood group))
- ASGR2 (asialoglycoprotein receptor 2)
- ATXN7L1 (ataxin 7 like 1)
- ANXA11 (annexin A11)
- ADCY2 (adenylate cyclase 2)
- EGFL6 (EGF like domain multiple 6)
- COX5B (cytochrome c oxidase subunit 5B)
- DDX27 (DEAD-box helicase 27)
- HS3ST1 (heparan sulfate-glucosamine 3-sulfotransferase 1)
- BZW1 (basic leucine zipper and W2 domains 1)
- CLTB (clathrin light chain B)
- DCPS (decapping enzyme, scavenger)
- EMC7 (ER membrane protein complex subunit 7)
- HCG4B (HLA complex group 4B)
- ITIH4 (inter-alpha-trypsin inhibitor heavy chain 4)
- BMP7 (bone morphogenetic protein 7)
- HERC6 (HECT and RLD domain containing E3 ubiquitin protein ligase family member 6)
- EPS8L2 (EPS8 signaling adaptor L2)
- ITCH (itchy E3 ubiquitin protein ligase)
